Gene set: Monocrotaline_A-427
Species: Homo sapiens
Database: Harmonizome dataset Tahoe Therapeutics Tahoe 100M Perturbation Atlas
Description: Monocrotaline perturbation in A-427 cell line (Tahoe Therapeutics)
Set type: drug perturbation
Association: gene-drug perturbation associations by differential expression of gene following drug perturbation
Measurement: gene expression by RNA-seq

Increased expression (100):
ERRFI1, MDM2, IFIH1, PGK1, NAP1L1, ITGB1, XPO1, SLC2A3, KDM3A, RPS24, KPNB1, ANXA1, ALDH1A1, CXADR, CLDN1, MYL12B, PPP6R3, H1-0, LMO7, PPP2R2A, CCNL1, DKK1, YBX3, MGAT4C, BIRC2,
TMEM123, SLC38A1, EIF4A2, NAMPT, TPT1, TPX2, HNRNPH1, TOP2A, HNRNPA2B1, RPLP0, TRA2A, TPR, THOC1, TMEM41B, BIRC6, CUBN, ZNF217, ECT2, CNOT2, KLF6, KIF5B, RAD21, BRWD3, HSP90B1, EIF1,
CSE1L, SYNCRIP, WDR43, SMC4, ZNF292, RPL41, RBM39, MATR3, SPAG9, TWSG1, WDR45B, CD164, EGLN1, MARCHF6, HNRNPD, NEK7, TNPO1, PUM2, RPL35A, TUT4, PNN, RLF, PSMD2, TRIM33, MKI67,
GASK1B, TFRC, CLTC, ARL6IP1, GARS1, LARS1, SEPTIN7, WAC, YWHAB, SUZ12, RPS18, YEATS2, BZW1, PPP2CA, ATP13A3, PPP1CB, HNRNPAB, ELP2, ARL5B, SLC25A36, UBE2B, RAB1A, YES1, DDB2, SNX13

Decreased expression (100):
GAPDH, SEMA3A, VIM, NLGN1, HMGA2, EEF2, RPS27A, TMSB10, UBC, POTEF, SEMA3C, PCBP2, SLC38A2, EGR1, ZSWIM6, ZNF804A, YAP1, MMP12, PCDH7, DPYD, SCD, EHBP1, ANKS1B, HSP90AB1, ACTG1,
ZBTB20, MARCHF4, P4HB, NHSL1, CTNNA1, NFAT5, NR5A2, MSRB3, UAP1, LRRTM4, TENM3, PFN1, CCSER1, CMIP, INTS6, HIVEP2, LOC112694756, PHLDA1, RAB7A, TBCA, ZNF638, RHOA, ANKRD12, AP2B1, EIF4G1,
SLC7A11, RASAL2, POLR2A, RIMS2, EDARADD, RCOR1, DOCK1, DLC1, BRD2, RABGAP1L, SMURF2, TEAD1, JMJD1C, CELF2, PACS1, PKM, KMT2D, ROBO2, FTL, TUBA1B, NFIB, L3MBTL4, IMMP2L, SFPQ, HNRNPC,
SRGAP1, RPL23, NEGR1, GATAD2B, ASXL2, HSP90AA1, SETX, ASPH, EXOC6B, ETV6, CCN2, CSMD3, CEP112, WWOX, SPDYA, FOXM1, LATS2, PCLO, RPS15, BPTF, EGFR, GSK3B, RPL3, RPS13, LRPPRC
